# KLK10

Organism: Homo sapiens
Source: CM4AI KOLF21J CRISPRi Gene Perturbation Atlas, Harmonizome

Up-regulated genes (277):
CCNL2, LAPTM5, LRRIQ4, CD38, TSSK1B, TTC22, ANKDD1B, GTF2H2C, KHDC3L, AOC3, ALK, CBX7, TMOD1, GPR37L1, CBX8, PODNL1, THEM5, TRIM55, SLCO2B1, SOX8, P2RX1, AGTR1, ADGRA1, NTN5, DLGAP1,
EBF2, EMILIN1, RAPGEF1, HUS1B, NR4A3, GPR61, TLR4, FAM222B, RBM44, FAM110D, IGSF22, LMAN2, SRP19, ADAMTS3, EDN1, CACNG2, H1-8, USF1, TUBG2, SLC11A1, LOC124909439, CMPK2, TAFA3, ATOH8, CCSAP,
CCR9, EBI3, CCNB3, CHN2, CHRNA1, FOXI2, KLHL31, TACSTD2, SYT16, SEZ6L, C8orf90, SPATA19, GLIPR1L2, IGSF23, CCDC25, NSUN3, PDE6B, LRRC31, NDUFC1, ERG, UBE2Q2, MICB, PSMD14, C4orf33, RGS11,
TOB1, PRAP1, CFI, RUFY1, UBE2J2, PCDHB10, NT5E, METTL2B, CNBD1, FNDC5, ANGPTL5, ABCG5, SLC22A24, APOBEC3G, RAD50, PIN1, ADAMTS15, GLIS1, PCDHGA11, SCCPDH, ESYT1, RBM20, CXorf65, ZNF534, OR4D10,
NHLH1, RPS6KA4, NACAD, TPTE, USP26, CACNG1, BLNK, MYO16, NTSR1, ITGA10, LILRB3, FAM53A, NPY, B3GALT2, AQP4, IL2RG, P2RY2, ZNF689, IFIT2, H3C6, KCNA7, FLT3LG, NFAM1, UBALD2, USP9X,
POTEI, BBS7, ZNF23, ABCA8, CFAP184, SIX3, CLEC3A, DRC5, HHEX, FCHSD2, BBS5, COL6A6, TMPRSS11A, ZSCAN16, ZBTB7C, PUS1, ACRBP, HES2, GFY, GATA6, OVOL3, PCDHGB4, CTDSPL, RAB14, C5orf46,
DAPL1, AMH, TNFRSF8, CIBAR2, MSX2, SPHK1, NKX1-2, C15orf61, NRSN1, NSFL1C, MAGED4, BFSP2, RSPH9, TTLL8, CEP19, CABCOCO1, RETREG1, F2RL2, LETM2, HAL, FGFR2, TNIP3, TTC16, GAL3ST2, UBE2L5,
NPIPB2, CXorf58, DNAH11, IQCN, CPHXL2, ASIC4, SIRT7, HCK, CPLANE2, STXBP3, KDM6B, CCDC87, IL2RB, MYO10, PSD2, BARX1, VSX2, TGIF1, LOC122526780, HEY1, TMEM150A, PDLIM2, STIL, DNAAF19, FMR1NB,
DMRT1, COPS3, EIF4ENIF1, SLC4A1, ETFRF1, UNC5CL, ABCB4, ADGB, C10orf105, WBP11, ADAM7, ABCA10, PDZRN4, PROK2, RASL11A, CRYBB3, AAAS, LTBP4, NPY2R, CYB5R1, RPGRIP1, SPHKAP, ZNF654, EXT2, IPO4,
CRACR2A, NUP62, VTCN1, COL6A5, GGCT, MITD1, ASB2, EPCIP, RNF112, ASCL3, FAM86B2, CSPG4, GCOM1, MTOR, CYP2C19, P2RY11, PEX2, DNAAF8, ARHGAP40, NICN1, SAMD11, HOOK3, TXNL1, H4C3, NT5C,
TALDO1, EFTUD2, LDB1, LIF, NOSIP, SLC2A5, SCAI, PEX14, CHL1, CNGB3, SYT15, CA1, CDK3, GNLY, DLL4, LMO2, SELENOI, SORBS3, LAMP3, VMO1, SPATA46, TONSL, MAB21L1, CADM2, GTF2A1L,
ZNF576, RRM1
